Organism: Homo sapiens
Source: Enrichr library LINCS L1000 Chem Pert
Set type: genes differentially expressed after treatment with a drug or compound
Resource: https://clue.io/

Up-regulated or higher (45):
BCL6 NTRK2 C5 ANGPT2 HDGFL3 PRPF4 ASCL2 DOCK9 CCHCR1 AMZ2 OR7C1 CEP76 CUL4B UTP14A CASP1 ATP2B2 CD59 IL1R2 TMEM109 ARRB2 DUSP3 ADGRB3 FGA HUS1 ME2
RAD50 ITGB4 CFH IL13RA1 LHCGR CNDP2 HCG4 AKR1C3 CDC42EP1 TRIM13 SESN1 ACHE HGD C6orf47 PEA15 HS3ST1 GLO1 KLK8 ABCG1 CEP290

Down-regulated or lower (40):
GSTZ1, ATP5F1D, CEP85, HESX1, PHC1, ABRAXAS2, EIF4EBP1, HUNK, EID1, HEMK1, BCL6, SYNE2, AHCYL2, ATP6V0A1, DCAF11, PXDC1, PHKB, DRD1, CAPRIN1, RASA1, TCF20, KAZN, DPF2, GMNN, KIF14,
HBB, EED, BCAR3, KLHL9, AQP1, ARHGAP33, IER3IP1, ZNF629, RTN3, CD164, SEC63, COX7B, EIF5A, LYRM1, ALOX5AP

Set: CPC014 HCC515 6H-s1080-10.0
